CPC017 HEPG2 6H-diethylcarbamazine citrate-10.0
Homo sapiens, Enrichr library LINCS L1000 Chem Pert

Set type: genes differentially expressed after treatment with a drug or compound
Resource: https://clue.io/

Up-regulated or higher (28):
- ADCK2 (aarF domain containing kinase 2)
- ANKRA2 (ankyrin repeat family A member 2)
- ANO10 (anoctamin 10)
- ARL6IP4 (ARF like GTPase 6 interacting protein 4)
- ATF4 (activating transcription factor 4)
- ATP6V0E1 (ATPase H+ transporting V0 subunit e1)
- ATP6V1E1 (ATPase H+ transporting V1 subunit E1)
- BAIAP2 (BAR/IMD domain containing adaptor protein 2)
- BMP7 (bone morphogenetic protein 7)
- CCDC25 (coiled-coil domain containing 25)
- CEP135 (centrosomal protein 135)
- CRB1 (crumbs cell polarity complex component 1)
- DECR1 (2,4-dienoyl-CoA reductase 1)
- DICER1 (dicer 1, ribonuclease III)
- EID1 (EP300 interacting inhibitor of differentiation 1)
- GUCY1B1 (guanylate cyclase 1 soluble subunit beta 1)
- GUCY1B2 (guanylate cyclase 1 soluble subunit beta 2 (pseudogene))
- IFNA2 (interferon alpha 2)
- IFT81 (intraflagellar transport 81)
- NPAS2 (neuronal PAS domain protein 2)
- PDE4DIP (phosphodiesterase 4D interacting protein)
- RASGRF1 (Ras protein specific guanine nucleotide releasing factor 1)
- REX1BD (required for excision 1-B domain containing)
- RMC1 (regulator of MON1-CCZ1)
- TNFRSF4 (TNF receptor superfamily member 4)
- ZNF821 (zinc finger protein 821)
- ZNF83 (zinc finger protein 83)
- ZNF862 (zinc finger protein 862)

Down-regulated or lower (35):
- AAK1 (AP2 associated kinase 1)
- AGL (amylo-alpha-1,6-glucosidase and 4-alpha-glucanotransferase)
- ANGPT2 (angiopoietin 2)
- ANXA11 (annexin A11)
- ATP6V0C (ATPase H+ transporting V0 subunit c)
- ATRX (ATRX chromatin remodeler)
- CACNA1I (calcium voltage-gated channel subunit alpha1 I)
- CAV2 (caveolin 2)
- CDC42EP4 (CDC42 effector protein 4)
- CDX1 (caudal type homeobox 1)
- COMMD8 (COMM domain containing 8)
- CPSF4 (cleavage and polyadenylation specific factor 4)
- CRY2 (cryptochrome circadian regulator 2)
- CRYGA (crystallin gamma A)
- CRYGB (crystallin gamma B)
- CTSS (cathepsin S)
- DNTTIP2 (deoxynucleotidyltransferase terminal interacting protein 2)
- DOCK6 (dedicator of cytokinesis 6)
- DSN1 (DSN1 component of MIS12 kinetochore complex)
- ENTREP3 (endosomal transmembrane epsin interactor 3)
- EPHA3 (EPH receptor A3)
- GRIK1 (glutamate ionotropic receptor kainate type subunit 1)
- H2BC8 (H2B clustered histone 8)
- HEMK1 (HemK methyltransferase 1, mitochondrial release factors N(5)-glutamine)
- HOXB8 (homeobox B8)
- IL13RA1 (interleukin 13 receptor subunit alpha 1)
- L1CAM (L1 cell adhesion molecule)
- LAIR2 (leukocyte associated immunoglobulin like receptor 2)
- P2RY2 (purinergic receptor P2Y2)
- PTPRC (protein tyrosine phosphatase receptor type C)
- STK38 (serine/threonine kinase 38)
- STX1A (syntaxin 1A)
- TBC1D1 (TBC1 domain family member 1)
- TEAD3 (TEA domain transcription factor 3)
- YRDC (yrdC N6-threonylcarbamoyltransferase domain containing)
